BRD-A04392722_NCGC00181233-01_MCF7_24.0_h_10.0_um
Homo sapiens, Harmonizome dataset LINCS L1000 CMAP Signatures of Differentially Expressed Genes for Small Molecules

Set type: small molecule perturbation
Association: gene-small molecule associations by differential expression of gene following small molecule perturbation
Measurement: gene expression by L1000 assay

Increased expression (69):
1060P11.3, ADAM10, ANPEP, CA2, CALR, CD200, CHN2, CITED2, COL15A1, COL4A5, DYNC1H1, EDEM3, ELOB, EMX2, FABP6, FZD2, GALC, GAS6, GASK1B, GOLM1, GPR37, H2BC8, HEPH, HERPUD1, HHEX,
HSD17B2, HSPA2, KCNJ2, KLK5, KLK6, MAN2A1, MEG3, MEIS1, MICAL2, MMP11, MMP12, MMP9, NFE2, NRGN, OLFML2A, OLFML3, PDIA3, PLK2, PTGS1, QSOX1, RAMP1, RGCC, RGS4, RNF128, SAT1,
SCGB1D2, SCGB2A1, SERPINA1, SLC16A1, SLC5A3, SPON2, SST, TCF7L2, TFF3, TGFA, TLK2, TMEM158, TNFSF10, TRIB2, TXNIP, TYMP, UBE2A, WNT5A, XIST

Decreased expression (165):
RBM34, ATP6V1G1, LXN, DMAC2L, SLC25A46, TGM4, LEFTY1, TSPAN13, GPX3, MS4A4A, SLC16A7, NME1, MPZL1, TLE1, MCOLN1, USP1, EIF4B, NFIB, CHRDL1, CTTN, GGH, MAP1B, DCLK1, TERF1, KYNU,
PTP4A2, CPB1, CFH, GATAD1, OLFM4, ADH1B, RBKS, CD52, TOP2A, HDGFL3, CLU, TIMP4, TCEAL4, C6orf62, NMU, MAPK1IP1L, PIP, FXYD2, DNAJB1, PCDH9, CAV1, PDE2A, CDKN1B, RARRES1, TRAM1,
GSPT2, S100A2, TSPAN31, CHPT1, HACD2, CCT2, TMEM100, GTPBP8, INSIG1, ADAMTS1, CAV2, OGN, RAD51C, TMEM50B, PEG10, SGCE, GET1, APPBP2, C7, NPC1, NAV2, PAICS, POLR2K, SGK1, CXCL12,
CCL19, PDE4B, WWP1, LYPLA1, PIP4K2C, SRSF11, OAT, CP, TFPI2, OLFM1, SELENOP, G3BP1, EFEMP1, CDK4, AGR2, S100A13, PTGDS, NOVA1, USP22, EBNA1BP2, CHMP4A, QDPR, TTC3, SPATA20, TRPS1,
DYNLT3, HLF, AKR1B1, GMNN, SLC25A36, ATF1, ERBB3, UFM1, XPO7, NRIP1, SCNN1A, FOXC1, TIGAR, NAMPT, GPRC5A, MET, MGLL, PAPSS2, ACKR1, FANCF, G0S2, EIF5A, HLA-DQA1, DCK, ADIPOQ,
COL4A3, ZNF331, TBC1D16, PIK3R1, CCL18, SET, YWHAZ, COX11, FABP4, REEP5, CRYAB, CTSS, APOD, PLIN1, CD58, SIK1, MLF1, SLC25A4, ADI1, CREB1, TGFBR2, PRPF4, IGLL1, TXNDC9, DEPTOR,
DLD, SLIT2, TNC, CSGALNACT1, MYO5C, CFD, FHL1, CETN3, MAGEA3, SULT1C2, CCN3, SLC27A2, SNX2, AOX1, TM4SF1
